# Genes Up-Regulated In Mouse Microglia During Accelerated Aging PMID26001565

Organism: Homo sapiens
Source: Enrichr library HDSigDB Human 2021
Set type: gene signatures collected for Huntington's disease research
Resource: https://www.hdinhd.org/

Genes (399):
ABHD11 ACOT9 ADAM9 ADGRE1 ADGRG5 ADSS1 ALDH2 ANKH ANXA3 ANXA5 APLP2 APOBEC1 APOBEC3B APOBEC3D APOBEC3F APOBEC3G APOBEC3H APOC1 APOE ARHGAP24 ARL11 ARPC1B ATAD2 ATF3 ATP1A1
ATP5ME ATP5MJ ATP5PF ATP6V1B2 AXL B2M BBC3 BCL2 BCL2A1 BOLA2 BOLA2B C1QB C2 C3 C3AR1 C4A C4B C4B_2 CAPG CASP4 CASP5 CCDC18 CCDC86 CCL18 CCL2
CCL3 CCL3L1 CCL3L3 CCL4 CCL4L1 CCL4L2 CCL5 CCNG1 CD274 CD300LD CD300LF CD34 CD36 CD44 CD48 CD52 CD63 CD68 CD69 CD74 CD83 CD84 CD9 CDKN1A CENPA
CEP55 CFB CH25H CHST1 CHST2 CKS1B CLEC2D CLEC7A CLIC4 CLSPN COLGALT1 COMP CORO1C COTL1 COX4I1 COX5A COX5B COX6A1 COX6A2 COX6C CP CSF1 CSF2RB CST7 CSTB
CTSB CTSD CTSE CTSH CTSS CTSZ CXCL10 CXCL13 CXCL16 CXCL9 CXCR4 CYB5R1 CYBB DAAM1 DAB2 DHX58 DPP7 DYNLT3 EEF1A1 EEF1A1P5 EEF1B2 EEF1D EEF1G EGR1 EGR2
EIF2AK2 EIF3F EIF3H EIF3I EIF3K EPB41L3 EPSTI1 F2R FCER1G FCGR2A FCGR2B FCGR2C FCGR3A FCGR3B FGL2 FTH1 FXYD5 FYB1 GAA GALNS GAPDH GARS1 GBP1 GBP2 GBP3
GBP4 GBP7 GDPD3 GLB1 GLRX GLTP GNPTAB GPNMB GPR65 GRN GUSB H2AC20 H2BC5 H3C13 H3C14 H3C15 HCST HIF1A HLA-DMB HLA-DQA1 HLA-DQA2 HLA-DQB1 HLA-DQB2 HMGN2 HSPE1
ICAM1 ID2 IER3 IFI30 IFI44 IFIH1 IFIT2 IFIT3 IFITM1 IFITM2 IFITM3 IGBP1 IGBP1C IGF1 IGSF6 IL1B IL1R1 IQGAP1 IRF1 IRF9 IRGM ITGAX KIF22 LAG3 LAMP1
LGALS1 LGALS3 LGALS3BP LIPH LMNB1 LRPAP1 LSM4 LY9 MAFF MAN2B1 MANBA MANSC1 MARCKSL1 MATN1 MCM5 MCM6 MIF MMD MMP12 MNDA MS4A4A MS4A4E MS4A6A MS4A6E MVP
MX1 MX2 MYO1F MYO9B NAALAD2 NAB1 NACA NAP1L1 NDUFA1 NME1 NPC2 NPM1 NPNT NUDT19 NUDT9 OAS1 OAS2 OAS3 OASL2P OGFR OLR1 OSM P2RX4 PABPC1 PABPC3
PARP14 PCDHB15 PCNA PDGFA PDYN PEBP1 PFDN5 PKIB PLAU PLD3 PLEKHA1 PLK1 PNPLA7 POLD1 POLE3 PPA1 PRC1 PRDX5 PSAT1 PSMB9 PSME1 PTPRE PTPRF PYGL PYHIN1
RAB11FIP5 RAB7B RACK1 RAI14 RAP2B RASSF3 RASSF4 RCN1 RELL1 RNASE6 RPL12 RPL13A RPL17 RPL18 RPL24 RPL27 RPL27A RPL28 RPL29 RPL3 RPL30 RPL31 RPL34 RPL36A RPL36AL
RPL37 RPL38 RPL39 RPL7A RPL9 RPLP1 RPN2 RPS10 RPS11 RPS12 RPS13 RPS14 RPS15 RPS19 RPS2 RPS21 RPS24 RPS25 RPS26 RPS26P11 RPS27L RPS3 RPS4X RPS5 RPS6
RPS8 RPS9 RRM1 RRM2 RSAD2 RTP4 RTRAF SCPEP1 SDC3 SEC14L2 SELENOH SELENOW SERF2 SGO1 SH3BGRL SH3BGRL3 SH3PXD2B SIGLEC14 SIGLEC5 SLAMF8 SLAMF9 SLC2A1 SLC2A6 SLC44A1 SLFN11
SLFN12 SLFN12L SLFN13 SLFN5 SNRPD2 SOAT1 SP100 SP140 SP140L SPP1 SRXN1 SSR4 ST14 STAT1 STAT2 STMN1 STXBP2 TACC3 TBC1D8 TCIM TEP1 TESK1 THYN1 TIMELESS TLR1
TLR2 TMEM154 TMEM160 TMPO TNFSF13B TNFSF8 TPD52 TPI1 TRIM25 TRIM59 TSPAN32 TUBB6 UAP1L1 UBE2L6 UHRF1 UNG USE1 USP18 USP41P VAT1 VCAM1 ZBP1 ZFAS1 ZNF367

Study: PMID:26001565
